Organism: Mus musculus
Source: KnockTF
Method: differential expression after knockdown or knockout of a transcription factor or cofactor; direction is not given

Most changed genes, in the source's order (500):
Cd200, Rian, Xlr3a, Grin2c, Rhox5, Slc4a5, Samd9l, Pdcl2, Sox10, Usp26, Nlrp9b, Nxf7, Ceacam20, Col26a1, Prss23, Trim52, Creb5, Herc6, Gcnt3, Magohb, Rhox6, Mageb16, Pla2g4a, Cr2, Kcnu1,
Serpina3m, Tspan8, Scn4a, Slfn3, Psmb8, Rab42, Ly6k, 1700019A02Rik, Zfp536, Oas1a, Xlr3b, 4930556M19Rik, Zscan5b, Dppa3, Oas1g, Zim1, Serpinb9, Akr1b7, Tnc, Lrrk2, Lgals7, Cd6, Hs3st1, Gbp9, Lgals3bp,
Rhox9, Galnt6, Tfpi, Acta2, Ube2l6, Gng11, Defb42, Ppp1r36, 0610039K10Rik, 9330162012Rik, G730013B05Rik, Aurkc, Cubn, Calml4, 1700018B08Rik, Tppp, Fgl1, Zfp560, Gsg1, Nlrp12, Vstm2l, Ankmy1, Scml4, Pnma5, Ulbp1,
Tlr2, Runx1, Irgm1, Tuba3b, Dmrtc1c2, Otx2, Gbp2, Ott, Ptpn20, Alppl2, Batf, Xlr4b, Nap1l5, Klk11, Folr2, Hbq1b, Asgr2, Gm10433, C330013E15Rik, Lax1, Hrh3, Mirg, Pirt, Ccr7, Slfn9,
Krt16, Slfn8, Tpo, Ccdc158, Sult5a1, Lsp1, Fxyd5, Il17rb, Cd83, 2810459M11Rik, Gpha2, Tmprss3, B3galt2, Trim29, Enpp2, Rhoh, Rbp3, Pnma3, 4933413J09Rik, Nyx, Slc4a9, Ffar3, Mybpc1, Tlr5, Slfnlnc,
1810062O18Rik, Gm805, Syt1, Fetub, Trim67, Tgm3, Nuggc, Aspa, Robo3, Sema3c, Spon1, Slc8a3, Atp1a4, Rapsn, Srgn, Serpinb9b, Tshz3, Kif27, Psd4, Dcdc2a, Fam167a, Fat2, AU018091, Ddr2, Kbtbd11,
Ttn, Itgb2, Fam20a, Hoxd8, Erich2, Gm15127, 4930412C18Rik, Slfn4, Itih4, Gm266, Adh4, Sec16b, Dcstamp, Snai2, Amer2, Fam217a, Ucma, Ly6a, Btn1a1, Gpm6a, Ca6, Iqch, Ptpn22, Fgf21, Rilp,
Inhbe, Egr2, Upk3b, Sox30, Hoxd11, Cfap144, Pxt1, Ca8, Galnt18, Tmem221, Cnr1, Spatc1, Mboat4, Luzp4, Ankrd48, E530001F21Rik, Apol6, Apold1, 0610040B10Rik, Gm10785, Epha4, Bcl11a, Gpat2, Usp29, Svop,
Chst8, Eps8l1, Krt20, Tmprss5, 1700108F19Rik, Slc7a8, Tlr3, Gal3st1, Rarres2, Tns4, Cygb, Pkdrej, Lrrn1, Lenep, Jakmip2, Dazl, Clcnkb, Sfmbt2, Arhgap30, Tktl1, Abca4, 1700020L24Rik, Alox12b, D630039A03Rik, Ntrn4it1,
Csn3, Igfbp3, Serpinf1, Zfp558, AW551984, Tgfb2, Sohlh2, Nsg2, D630003M21Rik, Mb, Dnai7, 4930523C07Rik, Krt14, Nmrk2, Prrt1, Ptk6, Krt12, Chrne, Gcm1, Rftn2, Vdr, Tomm20l, Apom, Gxylt2, Trpc3,
Trpm6, Tmed6, Gabrb1, Adad1, Slc36a2, Oxt, Celf3, Slc6a11, Ptprcap, Myrip, Msantd1, Thsd7a, Usp17ld, Tmem178b, Hoxb13, A630001G21Rik, Hoxb7, Snora2b, Rasgrp3, Pkd1l2, Izumo2, B3gnt6, Vmn2r121, Jazf1, Mir196a-1,
Fam13a, Duox1, Gpr25, Gm9, Prnd, Hs3st4, Hus1b, Mir692-1, Xirp1, Fam228a, Kdr, 2310030A07Rik, 2900005J15Rik, Gabra2, Gm20871, Cage1, Eps8, Arl14epl, Apcdd1, Enpp3, Hopx, Shcbp1, Fmn2, Rpl10l, Mybpc3,
Rac2, Npm2, Slc25a31, Gm7694, Calb2, Pou4f2, Grin2a, Lypd6, Smyd1, Dscaml1, Tspan2, Rims1, Sfrp2, Slco2a1, Krt13, Zfp112, Fhl2, Opn4, Kcnq5, Ggt5, Sh3tc2, Crhbp, Gsx1, Arhgap25, Mogat2,
Nxf3, 6430550D23Rik, Ptprt, Cela2a, Gm10413, Trim43b, B130034C11Rik, Oscar, Bpifb4, Cabyr, Hormad2, Il3ra, Peg12, Psors1c2, Slc16a4, Scx, Dnajb13, Syt17, Foxd1, Mthfd2l, Glipr2, Npas1, Efemp1, Tspan1, Col1a2,
Gpr85, Gm10863, Nnat, Col17a1, Slc11a1, Soat2, Ghr, Scnn1a, Wfikkn2, Chac1, Six1, Dram1, Klf17, Cyct, Abcc2, Nt5e, Gm13889, Smoc1, Dysf, Nmi, Ldhc, Spag6, Serpinb8, Tbx21, Apoc2,
Pla2g12b, Alox15, Alox12e, Cryaa, Gast, Cybb, Foxg1, Myot, Gdap1, Kcnc1, Arg2, Pnliprp2, Cps1, Lpxn, C1qtnf9, Bmp2, Dlgap2, Lrrc17, Arsi, Gbp8, 2410137M14Rik, Erv3, Scgb3a1, Ednra, Clstn2,
Zfp92, Plac8, Krt75, Glod5, Pcdh17, Skint4, Col12a1, Hoxc12, Il17re, Pcdhb17, Tll1, Rassf9, Klhdc8a, Cers3, Adamts6, Prss38, Foxc2, Ube2dnl1, Onecut1, 4930590J08Rik, Nlrp3, Rnase12, Pitpnm3, Ehf, Ntrk2,
Lmod3, Vmn1r53, Htra3, Usp17lc, Calcrl, Mapk10, Cttnbp2, Col15a1, Hpse2, Vamp5, Spmap1, Ppil6, Oxct2b, Bst1, Defb30, Plxna4, Tmem233, Magix, Gm11747, Smim5, Gm15471, Gpr137c, Erln, Fhit, 1700091H14Rik,
Snora24, 2310002F09Rik, 8030442B05Rik, 1700001G17Rik, Tnnt2, Ccdc169, Nrip2, Cd180, Trim15, Grm1, Inpp5j, Cd160, Mir9-2hg, A930007I19Rik, Ubash3a, Dhrs3, Sox7, Tuba3a, Gm20939, Col6a4, Hesx1, Gpr179, Trim66, Ca2, Sh2d4a,
Fcgr2b, Spib, Pgpep1l, Cdh22, Asb18, Abca1, Prr19, Alox5, Msantd4, G0s2, Dll1, Dmrtc2, Gata1, Nat14, Henmt1, Btnl4, Fkbp6, Mageb4, F830016B08Rik, Myh3, Dclk2, Gck, Thbs1, Vil1, Accsl

Perturbed factor: Atrx (DataSet_11_335)
